AD-31-PI82_0.01uM
Homo sapiens, Harmonizome dataset NIBR DRUG-seq U2OS MoA Box Gene Expression Profiles

Dose=0.01uM, 2-(benzyloxy)-5-(2-fluoropyridin-4-yl)-N-(pyridin-3-yl)benzamide, LRRK2 gene inhibitor targeting LRRK2 (Novartis, 68107965)

Link: https://pubchem.ncbi.nlm.nih.gov/compound/68107965
Set type: drug perturbation
Association: gene-drug perturbation associations by differential expression of gene following drug perturbation
Measurement: gene expression by RNA-seq

Increased expression (6):
- SYT4 (synaptotagmin 4)
- APRT (adenine phosphoribosyltransferase)
- COX6B1 (cytochrome c oxidase subunit 6B1)
- ELOB (elongin B)
- TUBB4B (tubulin beta 4B class IVb)
- HSPB1 (heat shock protein family B (small) member 1)

Decreased expression (5):
- LRRC37B (leucine rich repeat containing 37B)
- RPL11 (ribosomal protein L11)
- NFKBIA (NFKB inhibitor alpha)
- RXYLT1 (ribitol xylosyltransferase 1)
- RBPJ (recombination signal binding protein for immunoglobulin kappa J region)
